EWSR1 KD human GSE27524 sample 493
Homo sapiens, Enrichr library Gene Perturbations from GEO

Study: GSE27524
Set type: genes differentially expressed after knockdown, knockout, mutation or overexpression of the named gene
Resource: http://www.ncbi.nlm.nih.gov/geo/

Up-regulated or higher (320):
ABCA8, ABHD4, ACSF2, ADCY6, ADGRL2, ADRB2, AFDN-DT, ALDH1A3, ALDH2, ALDH6A1, AMBN, ANGPT1, ANKRD13C-DT, ANOS1, ANXA4, APH1B, ARHGAP29, ARHGAP44, ARMCX1, ARRB1, ARSJ, ASNS, ATP2B1, ATP6V1G2, BACH2,
BBOF1, BBOX1, BEND5, BIN1, BMP5, BTBD8, BTG1, BTN3A3, C14orf132, C1orf54, C1R, CA11, CA12, CALCOCO1, CALCRL, CALHM2, CAPN1, CARF, CCNG2, CCPG1, CDC42EP3, CDH2, CHAC1, CHST15, CHST2,
CLIP3, COL11A1, COL1A2, COL3A1, COL6A3, CPE, CRABP1, CRABP2, CREB3L1, CRELD1, CTH, CTSF, CTSO, CUL7, CXCL12, CXCL14, CYP1B1, CYTL1, DAAM2, DAB2, DACH1, DACT1, DCLK1, DCN, DDIT3,
DDIT4, DDX60, DGLUCY, DKK1, DNAJB2, DNM1, DOK5, DPYD, EDNRA, EEIG1, EGR3, EHD3, ENC1, ETHE1, EYA1, FAM110B, FAM114A1, FAP, FAR2, FBN1, FILIP1L, FKBP1B, FLRT1, FMO1, FOXC1,
FOXO1, FRMD4A, FZD7, GAA, GAS2, GAS7, GATA6, GDF15, GEM, GPC4, GPNMB, GRN, GSDME, GSTT1, H1-0, H1-2, H2AC11, H2AC19, H2AC6, H2BC21, H2BC5, HDAC5, HEBP2, HEY1, HHIPL2,
HMGCL, HPGD, HS1BP3, IFI35, IFI44L, IFITM1, IFT20, IGFBP2, IGFBP5, IGFBP7, IGSF3, IL11RA, IL33, ING4, INHBE, IRF9, ITGA4, ITPR1, JAM2, KANSL1L, KCNMB4, KCTD12, KDELR3, KDM5B, KDR,
KIF5C, KIFAP3, KIZ, KLF3-AS1, KLHL24, LARP6, LGALS3, LIMCH1, LMCD1, LMO2, LOX, LRP1, LRP10, LRRC17, LRRC49, LTBP1, LUM, LXN, LYRM9, MAGED2, MANBA, MAP2, MATN2, MEF2C, MFAP4,
MGP, MICAL1, MINDY1, MMP2, MTUS1, MVP, MXD4, MXI1, MYL5, MYLIP, MYLK, NBL1, NBR1, NDRG1, NEFL, NEFM, NID1, NID2, NLRP1, NMRK1, NPTX2, NR3C1, NUPR1, NYNRIN, OLFML2A,
OPTN, ORAI3, P4HA2, PAMR1, PBLD, PBXIP1, PCK2, PCTP, PDCD4, PDGFRA, PDGFRB, PDGFRL, PDLIM1, PDZD2, PDZRN3, PELI2, PHLDA1, PHYH, PINK1, PLAC1, PLAU, PLCB4, PLK2, PNRC1, POLD4,
PPP1R3C, PRPH, PSMB8, PTGFR, PTGS2, PTN, PTPRG, PTPRO, PTX3, QPRT, RBMS3, REEP2, RFTN1, RGS16, RGS20, RIN2, RNASE4, ROR2, RPS6KA2, RPS6KA5, RTN1, RTN2, RWDD2A, SASH1, SAT1,
SELENBP1, SELENOP, SEMA3A, SEMA6D, SERPINF1, SERPING1, SHFL, SLAMF1, SLC14A1, SLC17A5, SMR3B, SNAI2, SNED1, SNX7, SOBP, SORL1, SOSTDC1, SOX9, SPARCL1, SPATA20, SPATA6, SPATA7, SPECC1L, SPOCK1, SPRY1,
SPRY2, SSBP2, STC1, STON1, SULF1, SYNE3, TCIM, TDO2, TENM3, TFAP2B, TGFB1I1, TGFBI, TGFBR3, THSD7A, TLE1, TLE2, TLR3, TM6SF1, TM7SF2, TMEM100, TMEM45A, TP53I3, TPCN1, TRAPPC6A, TRIB3,
TRIL, TRIM62, TRO, TRPS1, TSPAN31, TSPAN5, TYRP1, UBE2H, UBE2L6, UNC5B, UNC5C, VCAM1, VCAN, VLDLR, WDR13, WIPI1, ZCCHC24, ZFHX4, ZIC1, ZNF804A

Down-regulated or lower (280):
ABHD3, ACOT7, ADRA1D, ADRB3, AEN, ALG8, ARHGAP11A, ARHGAP19, ASF1B, ATAD2, AUNIP, AURKB, BARD1, BCL11B, BID, BLM, BMAL2, BRCA1, BRCA2, BRIP1, BRIX1, BUB1B, BYSL, C7, C9orf40,
CALCB, CCDC86, CCNA2, CCND1, CCNE2, CCNF, CDC25A, CDC45, CDC6, CDC7, CDCA3, CDCA4, CDCA8, CDK1, CDT1, CENPF, CENPI, CENPM, CENPN, CENPU, CEP55, CEP72, CEP85, CHAF1A, CHAF1B,
CHEK1, CHEK2, CHRNA5, CLDN1, CLN6, CLSTN2, CNTNAP2, CPB2, CSPG5, CTPS1, CTSC, CXCR4, DAB1, DBF4, DCLRE1A, DCLRE1B, DCTPP1, DDX11, DGKG, DHFR, DKK2, DLG2, DNA2, DNAJC9, DSCC1,
DSN1, DTL, DTYMK, DUT, E2F1, E2F8, EBNA1BP2, EEF1E1, ERCC6L, ESPL1, ETS2, EXO1, EXOSC5, EXOSC9, FANCA, FANCI, FBXO5, FEN1, FIRRM, FKBP4, FLI1, FOSL1, FOXM1, GEMIN4, GFRA2,
GINS1, GINS2, GINS3, GINS4, GMNN, GNA14, GPN3, GRWD1, HELLS, HJURP, IFRD2, IMPA2, JCAD, KIF11, KIF15, KIF18B, KIF23, KIF2C, KIFC1, KIT, KMO, KNTC1, LMNB1, LMNB2, LOC642846,
LRP8, MAD2L1, MCM10, MCM2, MCM3, MCM4, MCM5, MCM6, MCM7, MCMBP, MELK, MKI67, MPHOSPH6, MRTO4, MYB, MYBBP1A, MYBL1, MYBL2, NAA15, NASP, NCAPD3, NCAPG, NCAPG2, NCAPH, NDC1,
NDUFAF4, NEIL3, NEMP1, NETO2, NIP7, NOLC1, NOP2, NPR3, NPY1R, NPY5R, NR0B1, NUDT15, OIP5, ORC1, ORC6, OSBPL3, PADI2, PARPBP, PASK, PBK, PCDH8, PCNA, PDSS1, PEG3, PENK,
PKMYT1, PKP1, PLK1, PLK4, PLS1, PMCH, PNP, POLA1, POLA2, POLD1, POLD3, POLE, POLE2, POLQ, POLR3K, POP1, PPAN, PPIF, PPP1R1A, PRC1, PRIM1, PRKCB, PRPS1, PSMC3IP, PSME3,
PTGER3, PUS1, PWP2, RAD51, RAD51AP1, RAD54L, RANGAP1, RBL1, RCC1, RECQL4, RFC2, RFC3, RFC5, RFWD3, RIBC2, RNFT2, RPA2, RRM1, RRM2, RRP9, RRS1, SAC3D1, SACS, SHCBP1, SHISAL1,
SKA1, SKP2, SLC25A10, SLC29A1, SLC5A6, SLC68A1, SMC2, SORD, SPAG5, SPC25, SPDL1, ST8SIA5, STEAP1, STEAP3, STIL, STRA13, SUV39H1, SUV39H2, TACC3, TAF5, TBC1D5, TEAD4, TEDC2, TEX30, TFEC,
THEM6, TIGAR, TIPIN, TK1, TMEM109, TNFRSF12A, TOMM40, TRIP13, TSEN2, TTC13, TTLL12, TUBG1, TWNK, UBE2S, UCK2, URB2, USB1, UTP20, VRK1, WDHD1, WDR76, WDR77, XAGE1B, XPO4, XRCC3,
ZBTB16, ZNF107, ZNF124, ZNF239, ZWINT
